Organism: Homo sapiens
Source: Enrichr library LINCS L1000 Chem Pert
Set type: genes differentially expressed after treatment with a drug or compound
Resource: https://clue.io/

Up-regulated or higher (72):
AASS, ABCB6, ABCC6, ABCC8, ADCYAP1, AKAP9, ALDH1A3, ALDOB, AMZ2, ANK1, APOB, APOOL, ARIH1, ATXN2L, B3GALT1, BCL6, BNC2, BRD3OS, BSPRY, C11ORF48, CA12, CCDC25, CCL17, CCR3, CCR9,
CDK18, CEP170, CFH, CGGBP1, CLN8, CTF1, DDX31, DICER1, DPM2, DTL, DTNA, EI24, ERLIN1, F7, GLP2R, GNL3L, GORASP2, HADHA, HAVCR1, HSP90B1, HSPH1, IGHM, IL27RA, KIF5C, MAP4K5,
NFIB, NR0B1, NR0B2, NRG1, P2RY13, P4HA2, PAGR1, PHGDH, PLCB3, POLD4, PRKX, PTK2B, RASGRP3, RFX1, SMC1A, SOS2, SYNGR3, TEX41, TMEM267, UBE2C, WWC2, ZNF586

Down-regulated or lower (19):
ALMS1 CA14 CHL1 COPS7B CPNE3 CYP2A7 FPGS FRZB GABRA4 KAT8 LIMK2 MAPKAPK2 RECK REX1BD TOR1AIP1 ZNF821 ZNF83 ZNF862 ZNF91

Gene set: CPC001 HA1E 6H-pyrrolidinedithiocarbamate ammonium-10.0
